Organism: Homo sapiens
Source: Harmonizome dataset LINCS L1000 CMAP Chemical Perturbation Consensus Signatures
Set type: small molecule perturbation
Association: gene-small molecule associations by differential expression of gene following small molecule perturbation
Measurement: gene expression by L1000 assay

Increased expression (235):
FAT1, NINL, KHDRBS1, NBPF10, ADNP2, CS, SLC16A4, GSPT1, HNRNPU, CD5, U2SURP, USP34, SMG7, NOL9, BCLAF1, PI15, DLG5, AHNAK, RPGR, ARL4C, PNMA8A, DIDO1, DDX21, CES3, INSL4,
ZNF43, ENAH, ZNF384, STAU1, ATP1B3, DNAI4, ANKRD17, PHC1, SLC26A10P, DDX18, NEK11, SNX1, MAGI2, THSD7A, TJP1, RPS11, ZNF507, ARHGEF17, EIF6, EPS8L1, MCM3AP, CYP24A1, MYO10, SON, CSGALNACT1,
ATP1B1, LDHB, ALK, C22orf46P, ZNHIT6, PLCH1, PIEZO1, LRBA, FGD6, LAMA1, NPEPPS, BRD4, TCF7L1, TRIP12, EEF1A1, OPHN1, PARD3, BCR, SETD4, PNN, CHD1L, S100A10, EZR, USP16, CHD4,
CA5B, MAN2C1, ZNF280A, TCERG1, DCLK1, DGKD, MID2, AGBL2, HUWE1, BECN1, TMEM248, RARS1, HNRNPDL, ANXA1, RTN4, NOL6, SMO, RBM25, ABCC1, DDX42, ARHGAP32, AKAP13, FAM184A, RALGAPB, UCHL1,
CHD7, TPR, PSME4, NONO, HNRNPR, ADNP, RHOF, PKD1P1, EP400, NBEA, DRC4, RAB36, DIP2C, EIF5B, RAPSN, AKR1B1, EML4, SLC7A1, RGSL1, RBMS2, SEMA6A, NTRK3, B3GALT5, LRRC23, SCUBE2,
PCNT, NCOR2, NUP205, ZC3H4, TMEM43, HYDIN, SETD1A, SF3B1, SALL2, CAPRIN1, CSNK1A1, CORO7, CFAP44, TMEM135, CNOT1, PPP1R9A, ITPR1, ASPH, HIP1R, DHX57, NMB, DNMT1, RRP1B, CABIN1, ZNF85,
WEE1, PRSS23, BZW1, PDE8A, CREBZF, GAL3ST1, AEBP1, ENO2, EFCAB6, RANBP2, RPS6KB1, SCAF8, ELOVL5, PLCE1, TARP, SETDB1, MPDZ, NASP, IFNA17, USP9X, DCT, CHST10, SNRNP200, CCT8, TOP2B,
MCM6, CUX1, TSPOAP1, SUPT16H, SIK3, KTN1, SEMA5A, PPIL2, RBM26, NT5DC3, STRA6, TRRAP, ARHGAP1, ZNF93, DNAAF5, UGGT1, LOC155060, LRIG1, NPIPA1, PRKDC, DDX27, CHERP, TCF20, TGFA, RPN2,
LAMB2, APLP2, IFNA10, CLSTN1, ENTREP1, KANK2, LEF1, TMEM94, EEF1AKMT3, SOX13, OR7C2, DHDDS, MAPK10, HSPG2, RFX7, SPP1, KIF13A, MERTK, FADS1, RBMS1, GCLM, TCIRG1, VANGL1, DDR1, ANGPTL4,
ADCY6, BRWD1, OSGIN2, LTF, WDR6, CDC42SE1, HNRNPA1, NETO2, ILF3, EML3

Decreased expression (234):
TBCC, CRP, SLC10A3, NAA10, LAGE3, TBCCD1, TNNT3, APOC3, MEST, C4BPB, SERPINC1, VNN1, APOA1, ACOT8, FAM3A, ICAM3, GET3, HUS1, GAMT, KLHDC3, BRSK2, FABP1, SUPT3H, KNG1, RBFOX1,
ATP5IF1, TNNI2, BST2, RNASEH2A, APCS, CINP, HAUS7, AGXT, MYH1, C1orf50, SIRT5, PNPO, CPB2, APOB, C9, C8G, GCDH, ASGR1, UROS, GCNT4, MGMT, REEP1, EMC6, FKBPL, GJB1,
TTR, PNPLA3, LY6H, PKD1L1-AS1, PLG, SIRT4, OXT, PPID, VTN, GLRX2, OTULINL, TRIAP1, GREM2, MYBPC2, ACSL4, ST7L, TMEM187, ELP4, TMEM11, CSF3, TAF13, F11, NPC1L1, G0S2, TFR2,
RNF5, HTR2A, NDUFB7, RYR1, NRG1, KCNH6, TMUB2, AMPD1, TASL, PQBP1, PFDN6, PID1, ANGPTL8, F9, MEA1, HAX1, CLU, PDHA2, SERPINA7, FLRT2, AKIP1, HP, ZBTB18, DNAH17, STON1,
C8A, SLC38A4, JAM2, VPS72, PIN1, ITIH1, MRPL2, COX5B, MYH2, SPRYD7, B3GALT2, GOT1, TNFSF4, SREK1IP1, CSRP3, AMBP, TMEM160, FANCA, INSL3, SAC3D1, INHBE, ALDH6A1, SERPINF2, TFAP2A, MBL2,
YIPF4, GLP2R, HSPBAP1, GFOD1, SIVA1, AK1, MYOZ2, CD19, CNPY3, ECHS1, PCYT2, MYOT, ZNF79, TDO2, DMRT1, MYL2, CAV3, GATC, CSTF3, MYH13, SLC35A5, WDCP, CKM, CPN2, DLGAP5,
DNASE2, IL10RB, MILR1, TPM3, CDH8, FUT1, APOF, CACNA2D3, MKKS, APOO, LIN7B, MCTS1, HAO1, JPH3, RMDN1, MAT1A, NDUFA8, NAT1, HYAL1, ZPR1, FGL1, PROC, SYCP1, COLEC11, RNF34,
SUCLG1, NGRN, MTERF3, EPHX1, ATP10B, HSD17B8, TMBIM4, SYNPO2L, ANKRD53, DACT1, WDR41, PAGE1, RAP1GAP2, PSMB10, S100A13, ANGEL2, SMCO4, ASS1, SLC25A11, IL37, MRPS18A, AHSG, DHPS, MRM3, MYL6B,
RBM48, C10orf88, ACTN3, NNMT, VNN2, TNNI1, TNNT1, SYT5, MIIP, UQCRQ, KCNB2, CMC2, DKK2, SERPINA10, ANKRD2, ATG101, HPR, NDUFAF1, UQCR11, OR2H1, F2, EFCAB11, TRDN, CDKN2B, PRPS1,
ATXN7L1, CUEDC2, ANKRD7, VBP1, NSL1, EMD, CCDC69, SLCO1B1, GNA15

Gene list: BRD-K23825243
